Organism: Homo sapiens
Source: Enrichr library HDSigDB Human 2021
Set type: gene signatures collected for Huntington's disease research
Resource: https://www.hdinhd.org/

Genes (981):
MC4R, MEX3C, ZFP37, NLGN3, MMGT1, KIAA0232, CCNB2, CDH22, IRX1, GYPE, GRXCR2, WDHD1, H2AZ2, CCDC14, LHFPL3, KRT17, LMNB1, AGAP1, CD302, CCDC196, PURG, KL, LAMA1, TSPAN2, COL9A2,
B3GNT7, MPPED2, MC5R, HR, SCRG1, ARSI, TRIM7, ARHGEF10, PCYOX1L, DLEU7, KANK1, KAT2B, ALKBH1, DNAH14, CUX2, FAM111A, FER1L5, XYLT1, GFRA1, CSPG4, GPT2, ABCA6, C1QL2, LGALS2, RIMBP3C,
ZNF462, PCDHGC3, B3GALT6, MMP3, CACFD1, SLC27A6, GALNT13, KIF11, LGR5, FBXO7, KCNA6, MCM3, MTSS2, CHST15, FANCL, KBTBD12, PPP2R3C, CA6, SOWAHA, SLC22A6, PPP1R14B, CMTM4, DCC, FBXW10, MTCH2,
DMRTC1B, TRAV5, DMRTC1, PM20D2, PRSS41, SMOC1, NCAPG, LRRC19, DNAJB11, ARL2BP, CREB3L1, SLITRK3, SUCNR1, SLC35F1, POGLUT1, RLBP1, UBXN2B, FIP1L1, CYB5R2, PTER, EXTL1, OR5K4, SEC23B, PRKCQ, GLIS2,
GSX1, RMND1, LAMC3, ARHGAP12, ABHD17B, SCML2, RAD52, EFCAB11, RAB31, ADAMTSL3, ALG11, CDCA2, SLC9A7, FGF20, CSMD1, LRRC8D, PROKR1, PRIM1, GAR1, CASKIN2, CPAP, TMEFF1, TMEM132C, ATPSCKMT, KIF23,
ADAMTS5, SPTLC1, ASB1, OTOS, ZNHIT6, PLPP4, AURKB, SLC41A2, HDHD2, MIR130A, SMARCD1, DMRTA1, TACC2, PBK, AFAP1, CCDC178, TSGA13, WNK3, NUP107, SLC25A15, SNTG1, CENPS, DTWD1, C1QL3, TRIM62,
PCCA, WNT6, SLC25A29, NPAT, DHRS13, PLEKHB1, FDXR, C1QTNF6, PNLIP, SLC35G1, EXOSC9, KRT1, HAGHL, IDO2, RACGAP1, OR51I1, CMBL, CEP128, COL11A1, IL17D, MELK, KRT83, NR2E3, HSD17B4, PHLPP2,
HAS2, NOVA1, SRR, CBLIF, LINGO3, SULF1, SEPTIN8, GPR137C, PNO1, PRTG, CYB5R4, MCM6, BACE1, FOXM1, SNRPA1, DCAF12L1, TPH1, INAVA, MFSD8, KCNH8, SLFN11, C1GALT1, SLC5A8, SNX27, SNX25,
CHTOP, KCND3, NPHP1, KBTBD2, PCM1, SLC25A30, SS18, PPP2R2A, FZD9, OLIG1, UNC119B, GTSE1, UCN, COBL, TCFL5, FANCI, ROBO1, KIF14, SLC3A1, ERCC6L2, ORMDL1, LYPLAL1, NMRK1, SCLY, STK32A,
POLD1, NDC80, CHST5, SHCBP1, TDRD7, ZFHX4, ANKS1B, TTK, PCDH17, CHAF1B, TSPO2, SKA2, CDKN2C, KIF22, CLSPN, WNT10A, LRRTM4, TNNT2, COL26A1, INSC, HIBADH, AARD, MMP15, CPNE3, CENPK,
FANCA, KPNA2, UGDH, PDSS2, GALR1, PP2D1, SOX6, CAVIN4, DEGS1, SIX4, HAVCR1, KIF13A, BUB1, SERINC2, ADAM1B, RAP1GAP2, SEZ6L, ELDR, RBBP9, C5, RCN1, OLFM2, SKA3, SNAPC2, SHD,
SPSB4, CDR2L, PRAM1, SLC6A3, KIFC1, SETDB2, KIAA1958, IL5RA, RS1, ZNF791, SPC24, GOLT1B, CKAP2L, PMP2, TMEM33, COIL, TADA1, PCDHA11, SACK1D, RMI2, RSPRY1, XPOT, CTPS1, FRMD7, ASPM,
ABCG1, FBN2, SEMA3D, WIPF1, PLPPR5, KLC3, SLC1A1, PRKG2, TNR, CIMAP1D, BLM, AFAP1L2, GJB1, MCM7, CATSPERD, RAD18, LIPN, RAB10, ZCWPW1, ZBTB26, MOB4, SDR42E1, TMEM255B, STIL, CCNB1,
SSTR1, DPYD, C1QTNF2, SERINC5, EZH2, LAD1, STON1, MATN2, CLEC3B, KLHL7, ADAM9, ASF1B, DLGAP5, ARHGAP24, CENPS-CORT, EXO1, RMDN3, MNS1, CPA4, SOX5, KLK10, GTF3C6, ACAN, GPR17, REV3L,
PDGFRL, ITGAV, HMMR, TMEM121, ANKRD11, XKR6, LRRTM2, ZNF235, DCDC2, S100A1, ANKRD6, PTCD2, CFAP20, MYRF, LUM, LRRC57, KLRC2, ITIH2, EXO5, ABTB2, COA6, MATN1, S100B, SAA2, LUZP2,
PHF19, PLXNB3, MMP13, ELOVL6, ANKUB1, ZDHHC12, HIP1R, SH3D19, MYBL1, CMTR2, SERTAD3, RNF144A, RGS9, CENPE, TM7SF3, A1CF, IFT70A, KCNK2, LPO, CHST6, UHRF1, CRKL, E2F8, GUCY1B2, FAM180A,
NEIL3, KIF4A, MARCHF1, PIRT, ETV5, PCDHGB1, SLC4A1AP, SHC2, PLAAT1, CLDN14, TDG, RMDN2, RYK, GAB3, SPATA16, SKA1, SLC17A5, PCDH9, CCNA2, CP, PRR11, MPZL2, TAFA5, ARHGAP33, HJURP,
EBF4, POU3F1, DLL1, CAPRIN2, AAMDC, EPHB3, COL3A1, LRRC4B, TMEM255A, APEX2, TMEM132B, BARX2, BCAT1, NCAPD2, SHLD2, MSANTD2, ZEB1, CHADL, NRG2, NF1, CENPV, LPAR3, ADAM12, QPCT, CCL13,
TMEFF2, FA2H, FAM3C, EHD3, CDO1, PDGFRA, SOX8, VCAN, RNASEH2B, FIG4, ESRRB, KLRK1, EMB, ERMP1, LDLRAD2, MAEL, CRTAC1, RGS13, CEP55, GRHL2, MRGPRE, PON1, DLL3, NEMP2, NCMAP,
VIPR2, FADS6, BEST3, SHISAL1, SAPCD2, TMEM167A, DPT, POGK, IBSP, LIMS2, TIMCC, ECT2, UBE3B, LRRN3, ADAM20, SPC25, STON1-GTF2A1L, AURKC, PDZRN4, RAD54L, PHLDB1, BMP8A, PER2, SPTA1, FIGN,
ITGB8, RTKN, MEGF11, KCND2, TXNDC12, GRIK3, BRIP1, B4GALNT3, ARMH4, ZNF639, ALDH1A3, CCDC134, NLGN1, SKP2, GRIK5, AGBL1, PCOLCE, TROAP, CREB5, PCDHGA5, MMP16, PLK1, LRP2BP, TSPAN6, PPP1R9A,
ZNF488, PANX1, CDC25C, CD70, SCEL, CYP7A1, PID1, BMP8B, SMC3, SHISA8, PHACTR3, RIMBP3B, TAFA1, PIMREG, GUCY2C, SEMA3E, HMBOX1, ASCL1, GSX2, TMEM196, AGGF1, TMEM64, HSD17B13, CFTR, TGFA,
TXNDC16, SMTNL2, RBMX, G2E3, GRIA3, MAPK7, GYPA, SLITRK6, IL1RAPL1, ERCC4, PLK5, LBH, UBE2E3, IKBIP, EFCAB9, ETV1, BCAS1, CREB3L3, USP44, KIF18A, LBP, ANKRD28, RPRM, CCL11, GTF2H1,
LNX1, PODXL2, TOP2A, NXPH1, PHLDA1, TMEM179, INHBC, NCALD, SNX22, GJC3, MTRF1, MTREX, OLIG2, ACTC1, SOX3, ZNF280B, TMEM100, S100A4, PANK3, GUCY2F, MYBL2, PIGH, FUBP3, USP24, SLC22A3,
SHC4, INTS10, WDR89, POLQ, SEMA5A, PABPC5, DSCAM, CENPF, PRM1, COP1, BRINP3, B3GNT5, RAD51, GOPC, SLC2A12, ZCCHC3, ODAD4, CIPC, TRAM1L1, OTOGL, SH3BP4, IL13RA2, TMEM163, FGF11, MUSK,
NKX2-2, PABIR2, GKAP1, CDH24, BFSP2, DDX43, SLC9D1, LRRCC1, PPP1R26, SAMD14, CALCRL, RHPN1, SDC3, MED25, COL15A1, ERCC8, PCLAF, CACNG4, NTN1, GINS2, HELLS, ADGB, TMEM132E, CDCA8, SPPL2B,
DDX4, MINAR2, ZNF319, BCL2L13, MMP17, STIM2, NOA1, PPP3R2, TAF9B, EXTL2, RBM11, ZIK1, FAM89A, LRRC4C, LSM1, MSC, DNAH11, INKA2, PTPRZ1, ZNF471, THUMPD2, BIRC5, MARVELD3, NIFK, AGFG1,
POU4F3, CSMD2, SERPINA3, CHRNA4, FCHSD2, APOL6, SPATA45, CALHM5, DPP6, AURKA, RRM1, DPH5, CLGN, MASP1, CDC20, ENPP1, HCAR1, GYPB, FBXW10B, ITGA9, CASK, TNFAIP6, KCNIP3, UTS2, S100A3,
ZNF583, CKAP2, PUS7L, FOXN2, CSPG5, TMEM236, TICRR, NUF2, CDH13, MCM10, BMP7, MUC19, BRINP1, ABHD12B, CDK4, TMEM198B, KIF18B, DUSP9, TMEM132D, GNAT1, VSX2, NAV1, POSTN, ZDHHC2, ZSWIM5,
GPR155, C1QL1, SGCZ, RCOR2, RNF17, MMP23B, IFT70B, EFNA2, GAB1, MAP3K1, TNPO1, COL1A1, CPXM1, IQCJ, NUP43, KIF4B, REP15, FIGNL1, NMNAT2, UHRF2, TMEM131L, BOLL, TSHZ3, TRAF4, CACNG7,
KIF15, DUSP15, MSANTD3-TMEFF1, WDR62, IFIT2, PHF6, PTPDC1, SLC6A13, TEDC1, CDK1, ZNF609, NCAM2, FBLN7, PCDH15, LRRD1, GRID2, ACAP3, POPDC1, ANO2, PTPN21, KLRC4-KLRK1, HSPH1, BUB1B, SLFN13, GPR82,
LIMA1, NTNG1, VXN, RTKN2, KCNMB3, KIZ, NARS2, TRIM24, PIH1D2, POLA1, KIF20A, SPATS2L, MCM5, CENPI, MT-TY, DNA2, EMID1, ZCCHC24, TRIP13, ZDHHC23, KCNJ16, KBTBD13, KIF20B, NASP, ROR2,
NINJ2, GIP, KNSTRN, AMPD3, ALX3, GM2A, PAPSS1, DCAF12L2, CDC6, SAA1, KLHL10, PCOLCE2, GRIA4, PCDHA10, PRIM2, NLGN2, CDH19, ERBB3, PPA2, AKR1E2, ETFDH, KLRC4, MSH6, SERPIND1, MB21D2,
GAL3ST1, GNG8, DERL3, RNF139, RRM2, SAMD10, IL1RAP, NT5E, RRP15, RIMBP3, JAM3, RNF43, PSME3IP1, VSTM2B, CSMD3, PLLP, CHST11, PPP1R21, ENPP2, SLC4A1, TRAIP, NEU4, SUSD5, MPLKIP, GOLPH3,
RAB3IP, XKR5, SMC2, COL9A3, PMEL, TACC3, MIS18BP1, B9D1, CDCA3, SAAL1, ODAD1, SPCS2, SASS6, SLC7A3, WDFY1, MKI67, KLHL5, SOX10, MOGAT1, WSCD1, ADAM18, FBXO5, CCNF, PODN, PXYLP1,
UGT8, RDX, MED18, ATP10B, CCDC50, ADAM1A, GALNT3, ARHGEF39, ANKFN1, ADAM5, DNPH1, ADORA1, MCMBP, PRR36, MTMR10, CPZ, MKLN1, EVI5L, BORA, MRE11, COL11A2, UBE2C, PARS2, ZNF579, TMEM63B,
LMO1, CNTN1, COL1A2, FBXO3, PRSS50, NFYA, ANKAR, CYS1, OPRL1, RHCG, GPSM2, MYT1, COL20A1, ARHGAP11A, TNFRSF11B, VWA2, ZBTB39, LRRN1, ZC4H2, ZBTB33, TMPO, SCARA5, ZMAT3, KATNB1, LRFN2,
TPST1, LRRTM3, RIN1, KIF2C, XPO7, PRC1, SNX1, TBC1D32, NCBP1, TCF3, OTUB2, ZFP41, SLITRK1, SHPRH, RBPJL, CERCAM, SSR1, SLPI, PCMTD2, SORCS1, WDR25, SCFD2, GOLGA7, GRIK4, ADO,
RAF1, CCL8, C1QTNF7, B3GAT2, TMEM231, SLC24A4, ATAD5, CEP41, SRPX2, TAFA4, CTTNBP2, EPN2, MATN4, SULF2, AOC2, MYRFL, PSTPIP2, YBEY, PLXNA3, RASA3, ARID4B, POMT1, FAM114A1, TPX2, TSPAN3,
FPGT, MROH9, MROH2B, LRRC4, DCT, RTL4

Gene set: Top OPC-specific Genes In Humans And Mice PMID29892006
Study: PMID:29892006
